Organism: Homo sapiens
Source: Enrichr library L1000 Kinase and GPCR Perturbations
Set type: genes differentially expressed after knockdown, knockout, mutation or overexpression of the named gene
Resource: https://clue.io/

Up-regulated or higher (300):
RPS27A, TP53I11, INPPL1, CCDC40, MLX, RNASE3, LAMA3, RBM4, RPL19, COQ8A, SCAND2P, TUB, TPSG1, RPS14P3, UBN1, RPS2, TRPV5, DNAJC1, PSMA6, RELA, CXCL14, ZNF282, RAB21, RBMXL2, ZNF280B,
UBA1, APC, MTPAP, CASP2, EIF3I, NBR1, TARS2, ASIC3, TMEM258, DNM2, DAG1, ST6GALNAC2, BCORL1, BFSP1, AIRE, OPRD1, BMP10, CAMK2A, PLEKHB1, MTOR, METTL13, LOC441601, RARB, UTY, NOCT,
RAX, KLHL12, PFKFB4, WIZ, PLA2R1, LAMA4, NAP1L1, LPCAT1, ARHGEF38, NCOA3, EPN2, MFN1, MSC, FAM120C, UBC, LIMD2, GSTCD, CBX2, PRKAG2, ARHGDIG, EAPP, EDIL3, KCNA6, CCDC57, ZNF778,
BRAF, EPN3, SLC38A10, DYRK1B, SARDH, RAB4A, CACNA1I, ARFGEF1, RPLP2, GZMM, TGM2, ESRRG, DHX34, ZXDC, RAP1GAP, SRD5A3, VPS37A, PMCH, NDRG3, WDR48, RFX1, ANKH, PCDHA10, ALDOA, CHRNB1,
IGF2-AS, MC5R, KRIT1, MPIG6B, BRF1, GNG3, KCNB2, FLJ20712, GABRR2, NDUFA10, LONRF3, NDST1, SSTR3, SLC26A1, CASS4, KCNS1, FDFT1, USP5, ALPK1, IKBKG, FAM215A, ZC3H15, HAP1, RPSA, CDR2L,
IFNA21, MTREX, ADARB2, CBLB, PPARD, CCKAR, TSFM, ALDH2, ATG10, SH3GL1, MSRB1, CAMKK2, RPL24, KHSRP, REST, CRCP, PPFIA2, RPL4, NEUROD2, ZNF471, RXFP3, PDE4C, ZNF446, ANXA2P1, PDGFA,
RPL17, BNIP2, CNOT6, CCDC70, SMR3A, SRCAP, TNNI2, RIPOR1, SPDEF, RPS7, TNFRSF10B, PRR4, CEACAM1, CHTOP, POLR3B, TMEM80, CYB5B, SLC6A7, KLK15, RPS20, RGR, MYT1, ZKSCAN1, KCNA2, PITPNM1,
GAP43, KCNH1, SH3BP2, RPL28, ARAP3, ATP6V1C1, HSPB2, IFNA10, MAPK13, S100A5, AAK1, PRKCI, LRP3, GBX1, PDE1C, SPTBN2, SYN3, ZNF142, PDCD6, CYBC1, SRPRA, KCNG2, TSEN34, EML3, CHRM4,
ADAM11, GNMT, CYP39A1, ACTR2, RAB40C, KIF1A, SPINT1, RPUSD2, NOX5, SRGAP2, RPL18, IL13RA1, KIF20A, INTS3, HYAL1, MORF4L1, CDKN1A, TBC1D10B, FRY, LZTS1, DEFB126, CFLAR, CYFIP1, GPATCH4, LENEP,
PPP1R12A, CCDC51, POU2F2, HMGN1, STAM2, PPIL2, SNAPC3, PARVB, SYT12, SPTBN4, GNL2, GPNMB, VWA7, BMP3, BAZ2A, NPAS2, ALKBH4, BRSK2, APOL6, SFRP5, DCAKD, KCNG1, LPAR2, RPS12, MRPL41,
CETN1, KPNA2, TRAPPC3, DKKL1, RPL27A, TARS1, EYA3, API5, RREB1, SP110, WDR5B, MAPT, MYBL2, ZNF549, IRF2BP1, TSSK2, QSER1, EMX1, MIR622, OTUD4, TMEM164, DENND2A, CHRND, CAMKV, HSBP1,
RYR2, EXTL1, ULBP1, MAPK9, SV2B, PRLH, MYBBP1A, FST, FAM174C, GDI2, KRT19P2, LIMK1, ZFP64, CC2D2B, KCNA4, ACYP2, RPL29, TNPO2, NTRK2, MRPS31, RBP3, THNSL2, RPL37A, RPL38, MVP

Down-regulated or lower (300):
SLC18A1, FBXW10B, ZFP2, OR2W1, TRO, LDHB, MIP, KRT32, VIPR2, TIPARP, TSBP1, FCGR1A, CAPZA2, ITGB7, PDC, FAM135A, GPR85, HMG20B, RAE1, TRPC7, C5AR2, VPS45, MED14, DCUN1D2, HPRT1,
ATP6V0A2, GLRA1, GCNT2, MORC1, B9D1, ZNF407, DBR1, MCF2L2, OR7E24, BAD, RPS27, DVL3, BCO1, GTPBP10, ATAD2B, AMOT, CHRM5, FRK, CPN2, ZNF41, ADAM22, SLC35B1, MAGEB3, SLC4A10, UBE3A,
C2CD5, H4C6, USP27X, SKIC3, PDK3, SPRYD7, ZNF214, SGSM2, PPP1R12B, MSH4, FAAH, CCL11, DRD1, ASF1A, CC2D1A, ASB4, EXOSC1, KLHL22, TAF5, MTF2, UPK1A, AGBL3, OR1A1, FOXJ2, DNMT1,
F2RL2, PGAP6, HNRNPA3P1, MAGEC3, NT5DC3, CEP76, SPAG5, N4BP2L2-IT2, LTBP4, LOC100127886, TRPC1, CYLC1, ATXN3L, LAIR1, SEC31B, OCM2, SRPK3, RAD21L1, MRPS2, POU1F1, CCDC144A, ZNF674, SYCE1L, RAD52, SPO11,
HOXA2, LOC1720, SPICE1, ZNF80, PPBPP2, NECTIN3, IFNW1, MGC2889, PIN1, LINC00474, ST8SIA3, CTAGE1, MMP14, OR10C1, HPS1, PPM1G, LRRC2, OPRM1, FAM13C, PCDH11Y, PLA2G10, AURKB, ZFTRAF1, TRAM2, P3H1,
GNGT1, ADAMTSL2, ONECUT1, SGF29, RUFY3, BPESC1, LOC100093698, ATP6V1D, XCR1, JMJD7, HOXD9, HAUS5, ZNF415, GUCA1A, MRPS14, TLL1, GNAI3, NUDT13, TARBP2, VPS33A, NUDT4, CRADD, RND1, NELFA, SERPINI2,
IHH, DTWD1, GNRHR, PREX2, SYCP1, MAP2K7, RARS2, SEL1L, OPN1SW, MCMBP, SH3YL1, H3C12, PRR3, ZNF81, PRDM5, SLC39A1, MLH1, OR7E87P, CLCA3P, HMGN5, EFCAB14, ARMC8, THADA, GLB1, ADGB,
CCNB2, ANKRA2, RPS19, THOP1, ATP1B4, RNASEH2B, RFC1, ADCY10, KNL1, SOX30, GRM1, AMDHD2, GYS2, TSPAN4, HRH4, USP9X, NCR1, FYCO1, NDUFAF5, PRKCB, KIAA0087, CD180, RPLP0, RAB40A, ANKLE2,
FSHR, FZD9, RECQL, FETUB, LDAH, IQCB1, ECD, FHL2, NECAP1, DYNC2LI1, TROAP, KLHDC10, CIITA, ZNF234, PHKA1, RNF32, PURG, GALNT8, PPP1R3A, DNAJC28, CCL8, LMTK1, SPAST, ZIC4, RAD51B,
DMC1, ORMDL2, ZNF223, COLEC10, SMO, SCLY, NR4A3, RPL10, TBC1D2B, FNBP1L, MDFI, KCNH6, CLK2, ERCC1, ENOPH1, TAS2R9, OR2J2, SULT1C2, LRP10, GARNL3, SLC67A2, HESX1, NDST2, LOC100505960, ECM2,
OR3A1, PPP3CB, LIMD1, CHUK, RHEB, NSD1, BTC, PCSK6, ZNF355P, NR2E3, IFNA5, ZNF157, TMEM156, MRPL46, FBXL8, TIGD6, PCIF1, COX10, PDE6C, BTF3P11, ZNF675, NOP56, JPH3, PBOV1, PCDHGB6,
STAMBPL1, PFDN1, INSRR, RFPL1, SLC25A30, INTS11, PCDH11X, CCDC91, SLC75A1, TAF1C, ZNF688, H4C1, ADAM3A, LRIT1, SEPHS1, EIPR1, NME3, TNP2, MS4A5, RBM26, SAP18, ACOXL, DOP1A, LINC00837, TTTY2

Set: GPR179 knockdown 96h PC3
